Docetaxel (Trihydrate)_KATO III
Homo sapiens, Harmonizome dataset Tahoe Therapeutics Tahoe 100M Perturbation Atlas

Docetaxel (Trihydrate) perturbation in KATO III cell line (Tahoe Therapeutics)

Set type: drug perturbation
Association: gene-drug perturbation associations by differential expression of gene following drug perturbation
Measurement: gene expression by RNA-seq

Increased expression (100):
- RPS6 (ribosomal protein S6)
- PTMA (prothymosin alpha)
- HSP90AA1 (heat shock protein 90 alpha family class A member 1)
- TPT1 (tumor protein, translationally-controlled 1)
- RPS3 (ribosomal protein S3)
- RPS12 (ribosomal protein S12)
- HSP90AB1 (heat shock protein 90 alpha family class B member 1)
- RPL23 (ribosomal protein L23)
- RPS19 (ribosomal protein S19)
- HSP90B1 (heat shock protein 90 beta family member 1)
- TMSB10 (thymosin beta 10)
- SRRM2 (serine/arginine repetitive matrix 2)
- GOLGA4 (golgin A4)
- RPL37A (ribosomal protein L37a)
- RPL26 (ribosomal protein L26)
- RPS8 (ribosomal protein S8)
- FTL (ferritin light chain)
- RPLP2 (ribosomal protein lateral stalk subunit P2)
- CALR (calreticulin)
- RPS25 (ribosomal protein S25)
- EIF2S2 (eukaryotic translation initiation factor 2 subunit beta)
- RPS27A (ribosomal protein S27a)
- NPM1 (nucleophosmin 1)
- ANKRD11 (ankyrin repeat domain 11)
- RPL12 (ribosomal protein L12)
- RPS17 (ribosomal protein S17)
- MKI67 (marker of proliferation Ki-67)
- RPL11 (ribosomal protein L11)
- EIF1 (eukaryotic translation initiation factor 1)
- TOP2A (DNA topoisomerase II alpha)
- RPL19 (ribosomal protein L19)
- AREG (amphiregulin)
- LCN2 (lipocalin 2)
- EEF2 (eukaryotic translation elongation factor 2)
- PDIA4 (protein disulfide isomerase family A member 4)
- RPL13A (ribosomal protein L13a)
- RPL38 (ribosomal protein L38)
- VEGFA (vascular endothelial growth factor A)
- HYOU1 (hypoxia up-regulated 1)
- TMSB4X (thymosin beta 4 X-linked)
- NFE2L1 (NFE2 like bZIP transcription factor 1)
- MYH9 (myosin heavy chain 9)
- RPL5 (ribosomal protein L5)
- NDRG1 (N-myc downstream regulated 1)
- HSPA9 (heat shock protein family A (Hsp70) member 9)
- RPL21 (ribosomal protein L21)
- RPS29 (ribosomal protein S29)
- RPS27 (ribosomal protein S27)
- RPL7A (ribosomal protein L7a)
- SET (SET nuclear proto-oncogene)
- P4HA1 (prolyl 4-hydroxylase subunit alpha 1)
- ZKSCAN1 (zinc finger with KRAB and SCAN domains 1)
- TAF15 (TATA-box binding protein associated factor 15)
- HKDC1 (hexokinase domain containing 1)
- TUBB4B (tubulin beta 4B class IVb)
- RPL36A (ribosomal protein L36a)
- ANP32B (acidic nuclear phosphoprotein 32 family member B)
- DSTN (destrin, actin depolymerizing factor)
- RPS11 (ribosomal protein S11)
- RPL27 (ribosomal protein L27)
- ENO1 (enolase 1)
- HNRNPA2B1 (heterogeneous nuclear ribonucleoprotein A2/B1)
- AKAP9 (A-kinase anchoring protein 9)
- EIF3A (eukaryotic translation initiation factor 3 subunit A)
- RPL17-C18orf32 (RPL17-C18orf32 readthrough)
- RPL31 (ribosomal protein L31)
- PNISR (PNN interacting serine and arginine rich protein)
- RPL36 (ribosomal protein L36)
- FAM13A (family with sequence similarity 13 member A)
- RPS14 (ribosomal protein S14)
- LUC7L3 (LUC7 like 3 pre-mRNA splicing factor)
- RPL9 (ribosomal protein L9)
- RPL32 (ribosomal protein L32)
- HM13 (histocompatibility minor 13)
- KLHL29 (kelch like family member 29)
- RPS16 (ribosomal protein S16)
- PGM3 (phosphoglucomutase 3)
- APLP2 (amyloid beta precursor like protein 2)
- NUPR1 (nuclear protein 1, transcriptional regulator)
- RPS21 (ribosomal protein S21)
- KDM3A (lysine demethylase 3A)
- SEC61G (SEC61 translocon subunit gamma)
- RPL34 (ribosomal protein L34)
- RPL37 (ribosomal protein L37)
- SPTAN1 (spectrin alpha, non-erythrocytic 1)
- HDGF (heparin binding growth factor)
- PSMA7 (proteasome 20S subunit alpha 7)
- UQCRB (ubiquinol-cytochrome c reductase binding protein)
- RPS10 (ribosomal protein S10)
- KTN1 (kinectin 1)
- RPL28 (ribosomal protein L28)
- ERRFI1 (ERBB receptor feedback inhibitor 1)
- GFPT1 (glutamine--fructose-6-phosphate transaminase 1)
- PPP1R15A (protein phosphatase 1 regulatory subunit 15A)
- RPL35 (ribosomal protein L35)
- ESRP1 (epithelial splicing regulatory protein 1)
- RPL18 (ribosomal protein L18)
- HSPA8 (heat shock protein family A (Hsp70) member 8)
- EIF5 (eukaryotic translation initiation factor 5)
- PNN (pinin, desmosome associated protein)

Decreased expression (100):
FGFR2 GMDS LMO7 TMC5 CEACAM6 CEACAM5 CEMIP EMP1 ANXA2 POTEF HSPA5 CD2AP SEPTIN9 ACTN4 TNFRSF21 PCSK5 CD55 EZR COBL LOC112694756 PTPRK HSD17B12 MUC17 PRSS3 SH3RF1
MYOF FAT1 SCD BCL2L1 MCU SHROOM3 TBL1XR1 MACC1 B2M MTUS1 ST14 ROCK2 PLSCR1 MED13 AOPEP WWC1 GPX2 MGAM2 SPTBN1 LOC102724023 LLGL2 RALGAPA2 GDA MSI2 HLA-E
TJP1 SAMD12 KRT8 MYO1E EPB41L1 CLMN KRT18 TMEM45B PARP4 AGR3 INSIG1 ACACA ATP11A EPS8 CASK SIK3 DDX5 ETV6 UBE2H PRKCA ECT2 PDIA3 AKAP13 LRBA EPCAM
PHF14 PARP14 PTPN12 RBM47 BAIAP2L1 CDK6 CNKSR3 TNIK CTNND1 TMEM123 ARHGAP42 ATF7IP2 DLG1 STK24 LPP UGCG PGK1 ARFGEF2 NF1 RRBP1 RNF213 ITGB4 MECOM ITFG1 COPB2
